# CPC006 EFO27 6H-vorinostat-11.1

Organism: Homo sapiens
Source: Enrichr library LINCS L1000 Chem Pert
Set type: genes differentially expressed after treatment with a drug or compound
Resource: https://clue.io/

Up-regulated or higher (137):
AAK1 ABR ACADL ACAT2 ACKR4 ACOX1 AKAP8L AKR1C2 ALMS1 ALOX15 ANKRD26 APBB2 APLP1 APOC1 APOE AQP4 ARID1A ARL4C ATMIN ATP5MG AURKA BAX BBIP1 BCL7A BDH2
BECN1 BEST2 BLMH C5 C6orf120 CA12 CAPN9 CCDC144A CCHCR1 CCNA1 CCNA2 CD8B CDC16 CFH CIB2 CLNS1A CMPK1 COL18A1 COL1A1 COPZ2 CPOX CRY2 CYP2E1 DAPK1 DBR1
DCUN1D4 DDX27 DKFZP434A062 DNAH3 DNMT3L DOCK2 DSG2 EEF1D EID1 ELK1 ETV5 EZH1 FBXO24 FEN1 FKBP3 FOXJ3 GADD45A GALR2 GHR GNAI2 GOLGA1 HBS1L HERC6 HESX1 HOMER3
HSPH1 HUS1 IGHM ITGA10 ITGA8 KDM6A LAMA3 LAMB4 LHX1 MAP3K4 NABP2 NAXD NFIB NPEPL1 NPHS1 NR0B1 NR0B2 NUFIP1 OPRM1 PHC1 PKLR PLS1 PLXNA1 POLR1HASP PPP1CC
PROS1 PSG3 RAB3GAP2 RASA1 REEP4 RETREG2 RFPL2 RGS5 RIPOR1 RPA1 RPL18 RREB1 SLC26A1 SOX11 STX1A TAF7L TAF9B THAP12 TMT1A WNT7A WSB2 ZNF586 ZNF593 ZNF839 ZNF84
ZNF862 ZNF93 ZNHIT1 ZNRF4 ZP2 ZPBP ZRSR2 ZSCAN12 ZSCAN16 ZYX ZZEF1 ZZZ3

Down-regulated or lower (110):
- AASDHPPT (aminoadipate-semialdehyde dehydrogenase-phosphopantetheinyl transferase)
- AASS (aminoadipate-semialdehyde synthase)
- ACSBG1 (acyl-CoA synthetase bubblegum family member 1)
- ACTR2 (actin related protein 2)
- ACVR1 (activin A receptor type 1)
- AIMP2 (aminoacyl tRNA synthetase complex interacting multifunctional protein 2)
- AKAP13 (A-kinase anchoring protein 13)
- AMACR (alpha-methylacyl-CoA racemase)
- AP3D1 (adaptor related protein complex 3 subunit delta 1)
- API5 (apoptosis inhibitor 5)
- APOBEC3G (apolipoprotein B mRNA editing enzyme catalytic subunit 3G)
- ARHGAP25 (Rho GTPase activating protein 25)
- ARHGEF15 (Rho guanine nucleotide exchange factor 15)
- ASGR1 (asialoglycoprotein receptor 1)
- ASMT (acetylserotonin O-methyltransferase)
- ATF4 (activating transcription factor 4)
- ATP2A3 (ATPase sarcoplasmic/endoplasmic reticulum Ca2+ transporting 3)
- ATP6V0E1 (ATPase H+ transporting V0 subunit e1)
- ATRAID (all-trans retinoic acid induced differentiation factor)
- B3GALT1 (beta-1,3-galactosyltransferase 1)
- BBIP1 (BBSome interacting protein 1)
- BCAT2 (branched chain amino acid transaminase 2)
- BCR (BCR activator of RhoGEF and GTPase)
- BHLHE40 (basic helix-loop-helix family member e40)
- BLK (BLK proto-oncogene, Src family tyrosine kinase)
- CALY (calcyon neuron specific vesicular protein)
- CAMSAP1 (calmodulin regulated spectrin associated protein 1)
- CAND2 (cullin associated and neddylation dissociated 2 (putative))
- CAPZB (capping actin protein of muscle Z-line subunit beta)
- CASP3 (caspase 3)
- CASP6 (caspase 6)
- CCDC106 (coiled-coil domain containing 106)
- CD28 (CD28 molecule)
- CD4 (CD4 molecule)
- CDC42EP2 (CDC42 effector protein 2)
- CDHR1 (cadherin related family member 1)
- CDK5RAP3 (CDK5 regulatory subunit associated protein 3)
- CEP76 (centrosomal protein 76)
- CHD3 (chromodomain helicase DNA binding protein 3)
- CLDN7 (claudin 7)
- CLINT1 (clathrin interactor 1)
- CLN3 (CLN3 lysosomal/endosomal transmembrane protein, battenin)
- CLN8 (CLN8 transmembrane ER and ERGIC protein)
- COL19A1 (collagen type XIX alpha 1 chain)
- CPD (carboxypeptidase D)
- CRLF2 (cytokine receptor like factor 2)
- CROCC (ciliary rootlet coiled-coil, rootletin)
- CSPG5 (chondroitin sulfate proteoglycan 5)
- CTNS (cystinosin, lysosomal cystine transporter)
- CTRL (chymotrypsin like)
- CYP2A7P1 (cytochrome P450 family 2 subfamily A member 7 pseudogene 1)
- DAXX (death domain associated protein)
- DMAC2L (distal membrane arm assembly component 2 like)
- DOK4 (docking protein 4)
- DPYSL3 (dihydropyrimidinase like 3)
- DTNA (dystrobrevin alpha)
- EIF3M (eukaryotic translation initiation factor 3 subunit M)
- EPHA4 (EPH receptor A4)
- EPO (erythropoietin)
- FDFT1 (farnesyl-diphosphate farnesyltransferase 1)
- FGA (fibrinogen alpha chain)
- GAA (alpha glucosidase)
- GABRR2 (gamma-aminobutyric acid type A receptor subunit rho2)
- GET1 (guided entry of tail-anchored proteins factor 1)
- GPATCH1 (G-patch domain containing 1)
- GPHN (gephyrin)
- GPR137 (G protein-coupled receptor 137)
- HAVCR1 (hepatitis A virus cellular receptor 1)
- HFE (homeostatic iron regulator)
- HLA-DMA (major histocompatibility complex, class II, DM alpha)
- HRC (histidine rich calcium binding protein)
- HROB (homologous recombination factor with OB-fold)
- HSF1 (heat shock transcription factor 1)
- IGF2R (insulin like growth factor 2 receptor)
- IL21R (interleukin 21 receptor)
- JMJD6 (jumonji domain containing 6, arginine demethylase and lysine hydroxylase)
- JPT2 (Jupiter microtubule associated homolog 2)
- KIF2C (kinesin family member 2C)
- LINC01565 (long independently transcribed non-coding RNA 1565)
- MAPKAPK2 (MAPK activated protein kinase 2)
- MIR9-1HG (MIR9-1 host gene)
- MST1R (macrophage stimulating 1 receptor)
- MTCL1 (microtubule crosslinking factor 1)
- NIPSNAP1 (nipsnap homolog 1)
- NOC2L (NOC2 like nucleolar associated transcriptional repressor)
- NPRL2 (NPR2 like, GATOR1 complex subunit)
- OGT (O-linked N-acetylglucosamine (GlcNAc) transferase)
- PALLD (palladin, cytoskeletal associated protein)
- PRDX6 (peroxiredoxin 6)
- PRR15L (proline rich 15 like)
- PTPRF (protein tyrosine phosphatase receptor type F)
- PUS7L (pseudouridine synthase 7 like)
- RAC2 (Rac family small GTPase 2)
- RBM12B (RNA binding motif protein 12B)
- RBM6 (RNA binding motif protein 6)
- RFX5 (regulatory factor X5)
- RPAP1 (RNA polymerase II associated protein 1)
- RPN1 (ribophorin I)
- SH3BP5 (SH3 domain binding protein 5)
- SMNDC1 (survival motor neuron domain containing 1)
- TCERG1 (transcription elongation regulator 1)
- TMCO1 (transmembrane and coiled-coil domains 1)
- TMPRSS3 (transmembrane serine protease 3)
- TSPAN6 (tetraspanin 6)
- TSSK2 (testis specific serine kinase 2)
- USP14 (ubiquitin specific peptidase 14)
- VAV3 (vav guanine nucleotide exchange factor 3)
- ZWILCH (zwilch kinetochore protein)
- ZXDB (zinc finger X-linked duplicated B)
- ZXDC (ZXD family zinc finger C)
